Organism: Mus musculus (genes given as human orthologs)
Source: ChEA3 benchmark signatures
Content: genes that go up after a single transcription factor is knocked out, knocked down or overexpressed (GEO study)

Genes (171):
DSG3, XIRP2, CNGA3, TMEM215, ARL13A, ABCC9, OPCML, IL1A, TRDN, FER1L4, OLAH, STEAP4, CAP1, TIMD4, CAMKV, MAL, CMYA5, FXYD7, KLHL41, ERMN, SPRR2F, P2RY12, GPRIN1, MTMR7, MSS51,
WNT8A, NAP1L5, CTTNBP2, RRAGB, PGK2, UOX, IL17C, FRZB, SPDEF, MRC1, RGSL1, CTXN3, CAVIN4, ITGBL1, DSC3, PLAC8, KCNA5, SLC5A8, LRTM1, SHISA2, CALCB, INA, KCNE5, MYH2, TMEM132C,
MYLK4, LRRC2, CACNG1, GABRR2, BMP2, RBM45, KCNS1, FBXO39, CYP2E1, NPY6RP, PGAM2, FCRL6, THBS4, C1QTNF2, WNT2, FGD5, CCDC110, ALPK3, LRRTM3, FOXG1, XCL1, PYGM, SLC6A14, TXLNB, HSFY2,
CCL8, ACTN3, NLRP5, ACTA1, MYZAP, MYL1, EEF1A2, CPA3, HSPB3, EPYC, HNMT, FAM227B, SUCNR1, VNN1, CKMT2, ART1, SACK1B, DNAJB3P, FCRL5, CHRNA9, GPR171, KCNJ15, RTP4, PLN, KCNJ10,
CACNA1F, PMAIP1, ATP2B2, ACTN2, MKS1, GPR27, MYBPC1, SOWAHA, SOX10, PRDM8, OLR1, TRPC3, VWA3B, RGS6, TRPC6, CXCL10, PRKCQ, CXCR6, C1QTNF3, KCNJ12, PPP1R3A, B4GALNT3, MYOT, ALOX15, CASQ1,
GNA14, HS3ST3A1, ABRA, MYOZ1, MAGEH1, CCN3, GZMA, NKD2, PVALB, LIPC, RSPO3, RPL3L, FAM180A, HJV, FAM181B, ALAS2, TRIM63, TIPE3, REL, ADAMTS19, GUCY1B1, ANGPTL1, GPR45, UCMA, BHLHE22,
KCNV1, CEBPD, MYBPH, KRTAP3-3, PCDH20, NCR1, CLDN22, ATP2A1, COL6A5, SOWAHB, DYRK4, TOX3, IL18R1, CXCL13, LRRC55, TNNT3, P2RY13, HMGCLL1, JSRP1, PRG4, MLPH

Experiment: NFE2L2 KO MOUSE GSE39629 CREEDSID GENE 2196 UP
